Set: KLRC2
Species: Homo sapiens
Database: Harmonizome dataset LINCS L1000 CMAP CRISPR Knockout Consensus Signatures
Description: killer cell lectin-like receptor subfamily C, member 2. Natural killer (NK) cells are lymphocytes that can mediate lysis of certain tumor cells and virus-infected cells without previous activation. They can also regulate specific humoral and cell-mediated immunity. NK cells preferentially express several calcium-dependent (C-type) lectins, which have been implicated in the regulation of NK cell function. The group, designated KLRC (NKG2) are expressed primarily in natural killer (NK) cells and encodes a family of transmembrane proteins characterized by a type II membrane orientation (extracellular C terminus) and the presence of a C-type lectin domain. The KLRC (NKG2) gene family is located within the NK complex, a region that contains several C-type lectin genes preferentially expressed on NK cells. KLRC2 alternative splice variants have been described but their full-length nature has not been determined. [provided by RefSeq, Jul 2008] (NCBI Entrez Gene Database, 3822)
Link: https://ncbi.nlm.nih.gov/gene/3822
Set type: gene perturbation
Association: gene-gene associations by differential expression of gene A following perturbation of gene B
Measurement: gene expression by L1000 assay

Increased expression (249):
SSBP2, TIMM22, COG7, MAL, RGS10, H2AC6, EVI2A, SERPINB2, OXA1L, ZDHHC6, CXCL8, LCN2, BAMBI, BBOX1, DOK5, ASS1, IFIT1, DEFB1, S100A9, DDX11, IGLL1, ALOX5AP, SNHG32, HSPA1A, RSL1D1,
LTF, ATF3, TUBB2A, BCL2A1, KYNU, CHAC1, SELL, POPDC3, SH3BGR, SLPI, DEPP1, FST, ZIC1, ATP5F1C, MYBPC1, PHACTR1, TREM1, GPR183, NREP, TRIP6, MAFF, PLIN3, CRABP2, LGALS3BP, ETHE1,
PI3, PPP1R15A, CREB3L1, GDI2, AP1S2, LY96, ADM, RTN2, RALB, TPM4, COMMD9, UBE2L6, MUC5AC, TARBP1, TFRC, CSTA, GYPC, PLP1, CCL20, NQO1, MRPS16, PRKCQ, VNN1, TCL1A, GAS1,
SRC, FXYD5, EMX2, CYP1B1, LYRM4, DDIT3, RCAN1, CXCL5, GPX1, NSA2, TPM2, SIRT5, IMPDH2, HMGCL, SLC29A3, IFIT3, SMCO4, CEMIP, ADA, BPHL, SERPINA3, CLTB, ABLIM1, LMCD1, TMEM140,
UBE2NL, IL2RG, ICAM3, HSPA2, HTRA1, IFITM2, MED6, IGBP1, RPP40, PEG10, GABRP, PDZK1IP1, RAP1B, IFI44, HACD1, C1orf54, SLC2A10, EFEMP1, MGMT, H2BC5, LOX, MCTP1, DNTT, DIPK1A, LSP1,
IPO13, CYBRD1, PADI2, EIF3H, MRPS18A, WDR41, MUC16, IFRD2, STAC, GPC4, CD86, F3, GPRC5A, EYA4, CHI3L2, CEBPG, ATF4, PLAUR, HDAC9, PITX1, CX3CR1, PITPNC1, COX7A2L, CALB1, ASB13,
P4HA1, CNN1, BMERB1, NEU1, UBFD1, ANKRD13C-DT, PECR, OLFML3, IL15, SAMSN1, SDHAF1, OPTN, CFB, SLC5A6, CRIPT, SERPINB8, DPH5, GSTO1, ATP5MJ, CDKN1A, S100A7, PITX3, NRIP3, GOT1, VAPB,
AP1S1, ACP1, LAPTM5, MICU1, KLF12, TMOD1, LAGE3, CA12, SGCE, RPL23AP7, RRAGD, EYA2, SARS1, IFI44L, HERC5, SLN, CREM, TNFSF4, RGS20, NAT1, SIX2, EIF4EBP1, EIF5A, IER3, ARMCX2,
CLDN10, IFRD1, H2BC12, PLGRKT, UCHL1, LMAN2L, FMO4, FABP5, SLC4A4, ANXA1, AK4, RGS1, SERPINB1, COX15, CDCA4, LGALS13, RPL36, PPBP, ZNF277, ACOX2, ETFB, MYL11, SOX9, BLVRB, YPEL5,
MRPL17, TP53I3, CAPG, HAX1, LCMT1, ATP6V1F, EIF2S2, STYXL1, IRX5, LITAF, PEG3, ADGRE1, DHRS9, ROBO1, ISG20, SAT1, RPA2, ARL4C, FCGBP, TRIM16, ADAMTS5, IFT20, CCNG1, LAT2

Decreased expression (249):
NFATC3, HOPX, MAP7, FGFR3, FABP4, PHACTR2, TIMP3, PTCH1, SYNGR3, DNAJA3, COL14A1, AQP1, APLP2, ARHGAP29, ADGRF5, DYNLL1, PRKCZ, CEACAM6, ARHGEF40, PRDX2, NOTCH2, AGR2, TFF3, ITGA6, ACKR1,
BTBD3, EXPH5, RASA4, CDS1, CCNA2, CCND2, TNS3, CHRDL1, FGFR1, ITPR3, NEAT1, FGF13, ALDH1A1, HBB, ACADVL, DCPH1, GSTA1, GNA11, RPS4Y1, CPT1A, ZMIZ1, FRZB, SLIT2, SLCO4A1, MFHAS1,
TSPAN13, PRKCB, SFTPB, MYH11, SPARCL1, ACTN4, PLTP, NBPF10, RPS6KA5, SMARCC2, DNMT1, COL4A3, RUFY3, PNN, TXLNA, VWF, DOCK9, ZBTB20, KANK2, TPSAB1, KLF13, SNX1, CYP2B6, C4BPA, TBX3,
OSBPL10, TARDBP, CAV1, TAGLN, VCP, DDAH1, PAPSS1, EML3, NID1, CHN1, GOLGA8A, TENT4A, C1R, SLC37A4, MAN2A1, PRKDC, SLC20A1, PCSK5, MERTK, SLC26A2, MAOA, COL15A1, PLPP1, LY75, AREG,
DPYSL3, COL6A2, PAXIP1, CCL19, CFD, GUSB, SLC30A1, ADIRF, BRD4, LAMA5, SELENOP, GNAS, RAPSN, AKAP8, ACSL5, JAG1, NFE2L3, TP63, SLBP, CREBZF, HEPH, EIF3B, ACAD8, FBLN2, TMT1A,
INSIG1, TRMT11, OLFM1, THAP12, ADH1B, TSC2, ANKRD11, PLCB3, EIF4G1, SKIC2, LY6E, CLCA2, ATP1B1, GOLIM4, SLC29A1, TRIO, ANO1, SEC14L1, MPZL2, PNISR, MET, LRP8, LPCAT1, CD163, RNF38,
PTPN13, MAGEA3, SRRM2, FAM169A, CEP350, HOXC6, PAFAH1B1, NAA15, FAM3C, USP7, CD40, RNF6, SQLE, SIDT2, SFTPA2, TCF4, DUSP5, DMBT1, PPP3CA, NOTCH2NLA, IMPA2, KDM5D, NCOR2, SFTPD, SDF4,
FILIP1L, UGT2B17, HNRNPA3, SUB1, VPS13C, MTCL1, TGOLN2, EDRF1, CPB1, LGR4, DESI1, LUC7L3, ZNF12, FUBP1, GREM1, TMX4, MAGEA4, PCMTD2, LGR5, MAEA, RAPGEF5, SLC39A6, ELANE, CES3, SLC19A2,
CCL21, RGS5, F13A1, UGT2B15, CFTR, SNRNP200, CHD4, CCDC92, ID1, SOCS1, RBM26, PDIA4, ELAC2, PDPK1, YES1, TSPAN5, UFL1, EZR, TIMP1, ATP1B3, USP22, CACNA2D2, PILRB, PPFIA1, APOLD1,
MYO6, IGF2BP3, ABCC5, NFIB, TBL1X, PCDH17, CLEC3B, MED14, FABP1, ISLR, KIAA0232, PRSS3, NINL, RBPMS, DKFZP586I1420, TFPI, NPTN, CCND1, NDC80, CST3, ELAPOR1, MAN2C1, CEACAM5, ZCCHC14
